Gene list: LJP006 HME1 24H-AT-7519-10
Species: Homo sapiens
Database: Enrichr library LINCS L1000 Chem Pert
Set type: genes differentially expressed after treatment with a drug or compound
Resource: https://clue.io/

Up-regulated or higher (153):
ABCA1 ACKR3 ADA2 ADAMDEC1 ADD3 AIF1 ALDH2 ALDH5A1 ALDOC AMFR ANO1 APCS AQP9 ATF3 ATP2B4 BCHE BCL11A CCL20 CCL8 CD24 CD4 CD84 CD9 CFD CLEC7A
CLIC2 CLU COL3A1 COLEC11 CPE CREB1 CREG1 CRP CSTA CTSB CTSS CTSZ CTTN CXCL10 CXCL2 CYB561 CYB5A CYBB CYP2J2 DDR2 DIO2 DMXL2 EGR1 EGR3 EIF5A
ENO2 EPHB2 EPHX1 ESR1 FABP6 FAM162A FBLN1 FBP1 FGL2 FMO2 FOS FOSB GADD45B GALNT6 GC GM2A GPM6A GPNMB GPX3 GRN GSTP1 GUK1 HES1 HLA-DQA1 HMGN5
HRG HSDL2 ID3 IDS IER3 IFI44L IFI6 IFITM1 IGFBP3 IL2RG ISG15 ITGAV ITM2A ITPR1 JUN JUNB KCNMA1 KMO KNG1 LRRC17 LTBP1 MAGEA3 MAGEA6 MAN2A2 MAP1A
MATN2 ME1 MLLT11 MMP1 MMP12 MMP9 MXI1 NQO2 NR4A1 NR4A2 NUPR1 ORM1 OVGP1 PERP PLBD1 PTPRO RAB25 RAMP1 RBP1 RNASET2 RTN3 S100A4 SCD5 SCGB2A1 SDC2
SEL1L3 SELENOP SERINC5 SERPINA3 SERPINA5 SERPINF1 SFRP4 SH2D1A SH3BGRL SLC26A2 SLC39A6 SOD2 SORD STC1 STMN2 SYNGR2 TLR4 TMEM45A TNFAIP2 TNFSF10 TPD52 TSPAN7 TUSC3 UCP2 VNN1
WIF1 ZNF589 ZNF91

Down-regulated or lower (83):
- ABL1 (ABL proto-oncogene 1, non-receptor tyrosine kinase)
- AGTR1 (angiotensin II receptor type 1)
- AKAP12 (A-kinase anchoring protein 12)
- ARHGAP29 (Rho GTPase activating protein 29)
- ATMIN (ATM interactor)
- AURKA (aurora kinase A)
- BAG3 (BAG cochaperone 3)
- BLCAP (BLCAP apoptosis inducing factor)
- BUB3 (BUB3 mitotic checkpoint protein)
- C2CD5 (C2 calcium dependent domain containing 5)
- CAB39 (calcium binding protein 39)
- CBFB (core-binding factor subunit beta)
- CCNA2 (cyclin A2)
- CCNB2 (cyclin B2)
- CDC20 (cell division cycle 20)
- CRK (CRK proto-oncogene, adaptor protein)
- DDIT4 (DNA damage inducible transcript 4)
- DKK1 (dickkopf Wnt signaling pathway inhibitor 1)
- DLC1 (DLC1 Rho GTPase activating protein)
- DUSP4 (dual specificity phosphatase 4)
- DUSP5 (dual specificity phosphatase 5)
- ELK3 (ETS transcription factor ELK3)
- FBL (fibrillarin rRNA 2'-O-methyltransferase)
- FHL2 (four and a half LIM domains 2)
- FOSL1 (FOS like 1, AP-1 transcription factor subunit)
- FOXO3 (forkhead box O3)
- HMGA2 (high mobility group AT-hook 2)
- HSPA8 (heat shock protein family A (Hsp70) member 8)
- INHBB (inhibin subunit beta B)
- IRS2 (insulin receptor substrate 2)
- ITGA6 (integrin subunit alpha 6)
- KIF13B (kinesin family member 13B)
- KLK5 (kallikrein related peptidase 5)
- KRT15 (keratin 15)
- KRT7 (keratin 7)
- LBR (lamin B receptor)
- LTF (lactotransferrin)
- MALL (mal, T cell differentiation protein like)
- MAPKAPK2 (MAPK activated protein kinase 2)
- MAT2A (methionine adenosyltransferase 2A)
- MCAM (melanoma cell adhesion molecule)
- MKI67 (marker of proliferation Ki-67)
- MTUS1 (microtubule associated scaffold protein 1)
- MYO10 (myosin X)
- NFIL3 (nuclear factor, interleukin 3 regulated)
- NNMT (nicotinamide N-methyltransferase)
- NPY1R (neuropeptide Y receptor Y1)
- NXN (nucleoredoxin)
- PACSIN2 (protein kinase C and casein kinase substrate in neurons 2)
- PCNA (proliferating cell nuclear antigen)
- PDE4B (phosphodiesterase 4B)
- PDGFA (platelet derived growth factor subunit A)
- PEG10 (paternally expressed 10)
- PLK1 (polo like kinase 1)
- PNN (pinin, desmosome associated protein)
- POU2AF1 (POU class 2 homeobox associating factor 1)
- PPP3CA (protein phosphatase 3 catalytic subunit alpha)
- PSD3 (pleckstrin and Sec7 domain containing 3)
- PTX3 (pentraxin 3)
- PUF60 (poly(U) binding splicing factor 60)
- PUM1 (pumilio RNA binding family member 1)
- RAE1 (ribonucleic acid export 1)
- RPS11 (ribosomal protein S11)
- S100P (S100 calcium binding protein P)
- STEAP1 (STEAP family member 1)
- SYNCRIP (synaptotagmin binding cytoplasmic RNA interacting protein)
- TACC2 (transforming acidic coiled-coil containing protein 2)
- TFF1 (trefoil factor 1)
- TGFBR2 (transforming growth factor beta receptor 2)
- TIMM9 (translocase of inner mitochondrial membrane 9)
- TIPARP (TCDD inducible poly(ADP-ribose) polymerase)
- TM4SF1 (transmembrane 4 L six family member 1)
- TRAM2 (translocation associated membrane protein 2)
- TRAPPC3 (trafficking protein particle complex subunit 3)
- TXLNA (taxilin alpha)
- TYMS (thymidylate synthetase)
- UAP1 (UDP-N-acetylglucosamine pyrophosphorylase 1)
- UBE2C (ubiquitin conjugating enzyme E2 C)
- UPP1 (uridine phosphorylase 1)
- USP22 (ubiquitin specific peptidase 22)
- WEE1 (WEE1 G2 checkpoint kinase)
- XBP1 (X-box binding protein 1)
- ZFP36L2 (ZFP36 like 2 zinc finger CCCH-type)
